Screen: Cell-essential genes in Panc 08.13
Species: Homo sapiens
Database: BioGRID ORCS
Description: The 33 cell line GeCKOv2 dataset from PMID:27260156 was re-analysed using the CERES method in PMID:29083409 and this CERES dataset was loaded into ORCS. To identify gene hits at an FDR < 0.05, ORCS estimated FDRs for the CERES GeCKOv2 dataset using customized gold-standard positive and negative sets of genes. The custom positive set included genes essential in at least 90% of cell lines in both the CERES Avana dataset (PMID:29083409) and the 10 cell lines included in Bertomeu et al. (PMID:29038160). The custom negative set included genes essential in zero cell lines from one of the two datasets and in <=10% of the other dataset. Genes scoring among the top 1,500 in >10% and at least two cell lines in either of the following three studies were further filtered from the negative set: PMID:27260156, PMID:27760321, PMID:28162770.
Cells: Panc 08.13 (Cancer Cell Line)
Setup: Timecourse, 21 Days
Phenotype: cell proliferation
Library: GECKO v2 (CRISPRn, knockout, Cas9)
Format: Pool, negative selection
Genes scored: 17627
Analysis: CERES
Hit criterion: Score.2 (FDR) < 0.05
Study: Aguirre AJ (2016), PMID 27260156

Hits (2145):
POLR2D, CCNA2, CTDP1, KPNB1, POLR3A, NOP16, RPS19, BUD31, UBE2I, AFG2A, ATP6V0C, DNM2, HNRNPU, PRPF19, POLR2C, EIF3D, MYC, PSMB5, SFPQ, LONP1, BRF1, RPL32, AK6, SMU1, RPL13A,
ISY1, WDR82, CDC23, RPLP0, SBNO1, RPS11, NUTF2, GAPDH, RPL9, XAB2, RBM39, PSMB3, RPL18, RFC5, RPL38, RMP64, DDX20, CCT4, PRPF38B, GEMIN5, POLR2E, DDX41, DHX15, PCNA, HAUS1,
RPL3, NOP56, SPC24, RACK1, LSM11, HINFP, EIF2B2, UBL5, CDC16, GMPPB, IMP4, PES1, NELFB, VPS25, KNL1, NFS1, POLR3H, DDX49, LSM2, EIF3I, DTYMK, ALDOA, POLR1H, PPP4C, NUP93,
RPL23, DHDDS, ISG20L2, ATP6V1B2, SNRPF, NLE1, RAN, UPF1, NDOR1, SNRPD1, PSMD12, TICRR, PMPCA, HEATR1, PSMB4, SF1, VCP, SNRPA1, FBL, POLR1E, PRPF8, CPSF2, TAF1B, IPO13, PSMA5,
SART3, NOP58, ARIH1, HARS1, EIF6, RPL34, TOMM22, PTPMT1, RPL12, DBR1, RPS28, SF3B1, ANAPC4, RNPS1, TCP1, AP2S1, NAA25, MAD2L1, CCT8, CIAO2B, TRAPPC8, SNRNP25, PAK1IP1, HAUS3, SPATA31A7,
SNRPC, TUBGCP4, COPA, RPS20, GINS1, DARS1, PDRG1, SF3B4, LSM7, DUT, RPL37A, PSMB7, SKP1, PELO, PSMD8, CRCP, PTMA, CENPM, CCT2, PLK1, TRAPPC1, KIF23, VPS28, ECD, SMC6,
RPA1, RPL13, CENPW, WDR33, NFYC, RMP24, RPL11, SNUPN, UBE2M, DPH6, NOP2, NRF1, PCID2, PFN1, RPP38, SRSF1, DHX9, GTF3C4, CPSF3, IARS1, USPL1, RCC1, CTAGE8, MED8, BIRC5,
ACTR6, CABIN1, MED30, IARS2, TBL3, GNB1L, RRM2, RPS18, SRSF7, CLEC18C, BCAS2, ANAPC2, RPS24, RAB10, RPL37, NAA20, RFC3, ABT1, AFM, PSMD1, ARFRP1, RPF2, HNRNPK, MRPS21, TAF8,
WDR12, POLR2L, ECT2, RBBP6, FARSA, PSMB1, GLE1, ASH2L, SPC25, WDR3, MFAP1, ZFP82, CTU1, GTPBP4, CHEK1, POLR2K, TP53RK, PPP1R10, GAR1, POLD3, WDR55, SNAP23, URB1, NUCLEOLIN, RBX1,
GTF3C1, NMD3, POLR3B, POLR3K, PRELID3B, GGPS1, PABPN1, METTL1, RSL1D1, HSPA8, BRD4, HMGCS1, UFD1, NVL, RPS15A, PPAN, CHMP2A, MIS12, CMPK1, KRAS, NOP10, SMC4, EIF3B, COPB2, SYMPK,
ROMO1, PTPN23, RNMT, NCAPG, TRMT5, TNFRSF13C, CHMP7, CDC45, RPL6, CDC20, RPS10, MSTO1, EIF2S1, RPS5, ATP2A2, GINS3, WDR74, HSPE1-MOB4, RUVBL2, RPP14, RPA3, YARS1, EXOSC10, ORC6, SLC7A1,
NUS1, DDX21, PRIM1, COPE, DAD1, DCAF13, EXOC8, MAX, TSEN54, TRMT112, WDR83, YKT6, GTF2A2, DIMT1, ACTL6A, INTS15, TBC1D3F, DDX59, RPL36, TSR1, COPS6, ALG2, EFL1, EIF4E, SF3B5,
CENPL, CDC7, PSMA6, ATP5F1A, SRP9, UBA5, TPX2, RAD9A, SPDL1, ARMC7, NCBP1, NAE1, VARS1, POLR1F, RAE1, VMA12, CDCA8, CSNK1A1, PWP2, RTCB, PTPA, INTS9, NAA30, PPP2CA, UBA3,
GBGT1, SUPT6H, NUP85, PSMD14, EXOSC8, RUVBL1, CHMP6, DHX33, HAUS8, SLC7A6OS, BARD1, AGAP5, CAPZB, RSL24D1, RBM14, RPL4, SSU72, SNRPG, NSMCE1, PDCD2, ELP5, PPP1CB, NPAT, LSM8, EIF2B5,
SNRNP40, ERCC3, VRK1, PHB2, POLD1, SEC61A1, RPAP2, PABPC1, EXOC7, PRPF6, DCTN5, SNRNP27, SHQ1, GPN3, SRSF3, SRSF2, PSMC2, MTOR, RABGGTB, RPL30, PCBP2, PCBP1, RPP21, RPL8, RBBP4,
MCM6, CHAF1B, INTS6, PPP1R12A, PMPCB, RPL24, MCM7, NOM1, TSG101, PRPF38A, SMC2, NEDD8, RIOK1, NPLOC4, AURKA, NIP7, RPA2, NDC80, SNU13, POLR2B, WDR43, HNRNPL, EXOSC2, MED4, GFER,
VMA22, UROD, PFDN6, TMA16, INCENP, POLR1C, PGS1, TOP2A, MCM5, POLR3E, POLE2, PFDN2, KIF11, MRPL18, LETM1, INTS8, BRAT1, HAUS4, NAA50, PPWD1, TUBE1, RPS13, LARS2, BORA, NUDT21,
KANSL2, UBA2, RPL19, ATP5PB, FNTB, FDX2, CSTF3, DHX8, U2AF2, NIPBL, AHCY, WDR7, PHAX, RPL27A, RPL31, NSMCE3, GRPEL1, DONSON, PSMD7, UTP18, PSMD2, POLR1B, TPI1, NOB1, GOLGA8N,
AASDHPPT, PRPF4, POLD2, SMG7, MAK16, E4F1, YY1, FXN, ARL2, RPL27, DHX36, DHPS, RANGAP1, DBF4, SNAPC2, MCM3AP, LARS1, HUS1, SCD, SUDS3, DDX27, U2AF1, METTL16, RRP9, TRIR,
CSTF1, XRN1, ZBTB17, INTS13, RNASEH2B, PRMT1, ELP6, UTP4, RPS8, NELFCD, METTL14, UTP20, PSMB2, XRCC6, PSMA4, SDAD1, CFAP20, ANAPC5, ORC1, SNRPB, TCOF1, MED21, OSGEP, INTS2, COG4,
SKA1, ENO1, NUF2, ATP6V0D1, RFC4, TMED2, RPS21, WDR70, PGAM1, MCM2, FARSB, VHL, TRAPPC3, DROSHA, NELFA, HYOU1, COASY, VPS72, NOL8, ERH, RTEL1, TAF5, ATP6V1H, NCAPG2, NSF,
CIAO1, EEF2, PSMC3, RPL7, TRIAP1, AGAP6, EIF2B4, PSMC4, UBR4, POLR2I, PYROXD1, RFK, HYPK, SYS1, TONSL, GRWD1, NSMCE2, LTV1, RPN2, MED9, POTEG, PSMB6, HNRNPC, TUBGCP3, SMARCA5,
KARS1, SNF8, MIS18A, KCTD10, RAD51, RPL7A, GINS4, EIF3A, EIF5, TTF1, CDT1, PSMA3, HNRNPM, GUK1, DDX10, WASF2, DDX56, TSEN34, PHB1, SOD2, STT3A, RPL26, RPS14, SMNDC1, ST20-MTHFS,
RPS16, SON, PSMG4, RPL35A, LIN37, BUB3, KAT8, THOC3, TAMM41, GOSR2, CPSF6, PCF11, CCT5, MED7, CMTR1, PPP2R1A, SRP19, MED11, TXNL4A, TUT1, BDP1, ZNF830, NRDE2, DCPS, TRMT6,
MED20, STX18, BUB1B, TOMM20, MZT1, SS18L2, CUL2, ELP3, MED26, RPL29, IMP3, HDAC3, HSCB, GEMIN4, EBNA1BP2, PPRC1, ATP5PO, IPO5, RPS26, CFL1, CMTR2, GTF2E2, GNL2, SMC5, GPATCH4,
CDK2, STX4, RTF2, PHF12, BMS1, HMGA1, GTF2B, NOL6, CDIPT, RPS23, UBE2N, HSPA5, POP5, YEATS4, ETF1, RPS29, MED17, CRNKL1, SNIP1, SPOUT1, WDR18, CEBPZ, ZCCHC9, PEX10, IDH3A,
RBM25, INTS10, WRAP53, TRAPPC11, WDR75, RPF1, DYNC1H1, DMAP1, ORC5, CEP97, PPP1R8, EIF2B1, ATP1A1, ATP5ME, CCDC59, THOC5, PSMC5, DDX24, EIF4A3, ELOB, TRAIP, NUP153, SARS1, H4C15, SPCS3,
EXOSC5, CDK1, PSMA7, HSP90B1, CCNH, DHFR, TBP, DPH3, TOP1MT, OLA1, RPS7, DDX39B, ATP5F1B, TANGO6, SMC3, HJURP, TRIP13, SP1, WDR77, CRLS1, RPAIN, DDX47, COPS4, CNOT3, CTCF,
MYBL2, TUBB, TOMM40, MRPS24, MRPL39, POP7, NEDD1, RNF4, COG1, OIP5, DTL, NUP35, RPLP1, BTAF1, ANAPC10, SNW1, EXOSC7, ELOF1, SNRNP35, PKMYT1, MEPCE, EXOSC6, RAD21, TUBB4B, HNRNPH1,
PPIE, MECOM, GTF3A, DDX46, NDUFB10, CDC27, INO80C, SOD1, TTI2, HEMK2, NIFK, DNLZ, COPB1, GTF3C5, PCDHGA4, VPS4A, PPP6C, VPS13D, CENATAC, EPRS1, CCDC12, PRPF31, SEH1L, EWSR1, ACO2,
LSM4, NAA38, RRP36, CINP, NUP54, AAMP, CDC123, KDM8, COQ2, RNASEK, NDUFS5, CHERP, RBM18, SACM1L, SLC39A10, PA2G4, COPS3, IST1, ELOA3BP, ICE1, NASP, TPT1, EIF1, MED31, SEM1,
UBA52, RBM17, SETD1A, STXBP3, FDXR, MARS2, SAP30BP, SNRPD3, GTF2H3, RPS27, YARS2, DHX35, PFDN5, CSNK2B, GARS1, KMT2A, SRRM2, DIS3, QARS1, GTF3C3, INTS3, PNO1, EXOSC1, DPAGT1, H3-3B,
REV3L, POLR2A, DDX55, CENPK, DOLK, UFSP2, PIGW, SMN2, COG3, RPL15, NOC4L, AIRIM, GSPT1, CIAO3, KTI12, CFAP298, UQCRC1, CHORDC1, EIF3L, PPIL1, WDR59, NUP88, POLR2F, SASS6, RPS12,
TEDC1, SENP6, POLR2J, SNRNP200, PDCD11, HEATR3, DYNLRB1, SF3B6, ATP6V0B, PMM2, NFYB, PNKP, SRRT, GINS2, SPINT2, RRAGC, EIF2B3, MYBBP1A, IL1B, XRCC2, THOC1, MFN2, MESD, ESPL1, PRPF39,
YJU2B, PUF60, UTP3, SEC61G, ELP2, GLMN, MCM4, TIMM29, IGF1R, FBXO5, RPL7L1, TEDC2, ADAT3, SUPV3L1, SNRNP70, NARS1, NOL12, COG2, DDX17, CENPN, PEX13, CDK9, GPS1, AURKB, PEX12,
HSPA9, GFPT1, RRP1, NGDN, ACOX1, NPIPA5, SNAPC3, POLR2H, WDHD1, SF3A2, ISCA2, NCAPH, MAT2A, PPIL4, ACTR3, TAX1BP3, DDOST, THG1L, POLR2M, RPS15, SUMO2, SRSF11, STIL, RPS25, BET1,
SIVA1, MDN1, CKAP5, ATL2, CENPC, TXN, SNRNP48, CDK12, CPSF4, ZNF407, BANF1, TAF13, ZFR, PSMG1, CDC73, NOP14, UFM1, MASTL, AFG3L2, TINF2, NUP62, DDX42, GFM1, IPO9, SEC61B,
MRGBP, DSN1, SLC3A2, BLTP2, RRP15, MDC1, DNAAF10, NUP155, KAT6A, TFRC, POLE3, CENPE, BRF2, EIF3G, RPLP2, RBM42, WDR1, MRPS28, NAA15, DIDO1, ACTG1, PREB, FURIN, KANSL1, SNAPC5,
ELP1, IK, RIOK3, ACTR10, DNAJC8, FSAF1, RTF1, SF3A3, ACSL3, TNPO3, SRP54, ACTB, VMP1, SMG6, RPL18A, H2AC20, CDC37, PISD, CAP1, POMP, XPO5, GTF2H2C, TIPIN, WDR4, ZBTB35,
UTP25, DNAJA3, NXF1, RPL14, MRPS30, CSE1L, THAP1, SUPT16H, H2AZ1, GTF3C6, NDUFAF5, DHX38, SRFBP1, TRIM37, RPL35, RPL17, SSB, CTU2, CFLAR, KDSR, RIC1, PPIL2, BCLAF1, SFSWAP, RRS1,
LRR1, ARPC4, MRPL57, CARS2, MRPL34, ZNF217, GCN1, SAP18, MRPS11, NBAS, MARCHF5, STN1, TIMM23, TARDBP, USP39, TEFM, NOL11, KRR1, JMJD6, SPRTN, ANKLE2, RPAP3, PRELID1, IDI1, IPO7,
RFC2, CNPY2, POLR2J3, GEMIN6, SUPT4H1, XRCC5, GPN2, MCM3, GNL3, AFG2B, NSMCE4A, ALG14, DDB1, RRM1, ACTR2, PMVK, NDUFAF7, PSMC1, NDUFA13, LAMTOR3, H3C13, HECTD1, RBBP5, TAF12, THAP12,
DAP3, EFTUD2, MTREX, FTSJ3, EP400, THAP11, HTRA2, BYSL, NOP9, RPL5, RPTOR, SLC7A5, MRPS18A, GLRX3, EIF4G1, EIF5A, EXOSC9, MRTO4, SRP72, MTG2, STRAP, POLE, ACTR5, RPL23A, HAUS5,
MRPL53, AP3B1, LTO1, CHMP4B, EIF3K, MRPL10, NAF1, CCAR1, DDX52, CDH1, PSMD6, NOL9, ATP6V1G1, TUBGCP5, SUGP1, SYNCRIP, ARGLU1, UTP15, CUL1, NRBP1, NDUFS2, WDR25, THOC7, RMI1, SETD2,
LSM3, COX6C, NDUFB4, NCAPD3, PSMC6, EIF5B, FEN1, ARCN1, SSRP1, ZMAT5, ALG1, PSMD3, NMT1, USP1, ZZZ3, TTC27, ANAPC11, CARS1, KIF18A, USE1, TUBG1, ID2, METTL17, MAGOH, PRPF3,
SNRPA, MED18, POP4, ZNF644, AKIRIN2, SPATS2L, SCAP, MRPL36, CBLL1, PSTK, TTK, SART1, TBCC, HSD17B4, SARS2, NFRKB, WBP11, NCBP2, TRNT1, EAPP, ADPRS, DNM1L, RRAGA, SP2, SOX9,
NSA2, TUBGCP6, NDUFS8, METAP1, INTS1, PSMD4, PSMA1, KIF14, BAP1, RNGTT, UQCR10, DR1, NAPA, MVK, SF3A1, EIF2S2, RAB35, PKM, MRPS16, RPL28, CCT6A, RPS3, CCT3, OR4F16, MRPS34,
VPS29, ABCE1, RPGRIP1, MRPL47, CHMP3, AP2M1, NHLRC2, ZMAT2, TRA2B, ACTR8, TMEM258, MRPL44, CCND1, SLC25A26, MRPL12, NXT1, MED19, MED28, ALG11, KANSL3, DDX5, TFAM, OGA, SBDS, TSLIG1,
SIN3B, EEF1G, ATR, NEMF, TSEN2, GRAP, RBM12, CENPA, PTTG1, RPL36AL, ERCC2, WEE1, MED10, PCYT1A, KAT7, U2SURP, EMC6, GET3, CDIN1, AHCTF1, PPP2R3C, UFL1, SRP14, ING3, PSMG2,
LIN52, AARS1, NUTM2A, VPS33A, PEX1, ADO, POLR3F, SMARCB1, CYFIP1, SOHLH2, COPS2, RPS9, CWC25, CDC5L, ATP5MF-PTCD1, PAM16, POLRMT, PIK3C3, TKT, SREK1, ARPC3, GSDMD, VCL, SRSF10, ELAVL1,
BRAP, SKA3, KIN, UFC1, CCNC, PRC1, DET1, CAND1, TTI1, SMARCE1, MRPL40, WDR46, MRPL42, USP5, TEN1, ILK, H4C11, TIMELESS, DHX16, TADA3, CHTF8, ATP13A1, CENPH, MED6, PSMG3,
RIF1, BSG, SRSF6, USP37, KATNB1, NUP133, ELOC, VPS51, RABIF, PSMA2, TMA7, LSM10, RBM14-RBM4, MAU2, FKBPL, EIF4A1, TIMM10, GEMIN2, MLX, PWP1, ANKRD20A1, TAF1A, ZNF84, NOPCHAP1, ASF1B,
NUP43, SDE2, ABCF1, IRS1, NDUFA5, MTRNR2L1, MARS1, SRCAP, NDUFAF1, CNOT1, KMT5B, POTEF, MGAT2, UQCRQ, RAD1, TAF11, MED1, RUMY1, ANKRD52, RPL10A, CDK5RAP3, SACK1H, GPX4, DNAJC9, SLC25A3,
NDUFB9, CNOT2, ESF1, ATP5PD, NOL10, NUP107, YEATS2, GEMIN7, TAF1C, UBE2K, GABPA, ZNG1E, YPEL5, DNTTIP2, PPP4R2, WARS2, MOCS3, MRPL38, RAD50, POLR2G, FUT8, DUSP12, EEF1B2, MRPS23, MIOS,
USP7, INO80B, GATA6, NDUFAF3, MRPS12, GTF3C2, ZSWIM8, TRNAU1AP, CWC22, GADD45GIP1, NCKAP1, RBM8A, VARS2, PPIH, COA7, CELF1, YTHDC1, DCTN6, RPP40, BLM, CDK11A, DCTN3, TBX21, EIF4ENIF1, RABGGTA,
TOMM70, GGT1, SGO1, TADA2A, HID1, LENG1, ZPR1, TIMM44, CKAP2L, SIN3A, ADSS2, ATP6V1A, RPS6, FDX1, MRPL21, POLR3C, XRN2, ZNHIT6, VPS54, POLE4, DPH1, FH, ELL, PMF1, MCPH1,
ELP4, ADSL, EHMT1, TLN1, TMEM106A, PRP4K, STRIP1, NUMA1, NDUFB6, NAPG, H2AC13, SRPRA, CCNK, SF3B3, MNT, GGTLC2, RBM22, TIMM50, MRPS18C, MED15, DLD, NPM1, H2AC12, RBM27, SAMD4B,
MTRNR2L3, EXOC3, TRIM6-TRIM34, GAK, TRAPPC4, TAF3, BNIP1, PEDS1, NHP2, MED29, XRCC4, MNAT1, TRMT61A, EXOSC3, DNAJB6, WDR24, LIPT1, XRCC3, HSPA14, NPC1, RHPN1, PTK2, RPS17, ACACA, GRK2,
CTNNBL1, TCERG1, PNPT1, GMEB2, IMPDH2, DENR, VEZF1, BRPF1, RAC1, TPR, COPG1, DDX18, CRKL, CIT, CCNL1, LENG8, RAB11A, ISCU, TELO2, SCFD1, MDM2, TEX10, H3C14, C17orf58, SAFB2,
FAU, CLTC, ZBTB7A, TXNL4B, CUEDC1, UBTF, DYRK1A, MRPS31, OR4F4, URB2, GMPS, NR2C2AP, RARS1, DNAJC17, EXOC1, GATAD2A, FPGS, RIOK2, MRPS25, DNAJC21, EXOC4, HSPA13, SRRM1, PEX14, MRPS7,
FOXA1, TAF7, TARS1, GPS2, UAP1, COPS8, NUBPL, SLC12A7, TPRKB, MRE11, TICAM2, HNRNPD, RPS19BP1, MMS22L, TIMM13, SPTLC2, GNL1, SCYL1, RRP7A, TOP3A, DDX6, HSPE1, COX15, WAC, DGCR8,
GFUS, EMC1, NOSIP, PGD, APRT, MRPS6, CLASRP, ZNF34, LINC03124, CEPT1, DYNC1I2, TTC14, RNASEH2A, TIMMDC1, MTIF2, MRPL23, GOLGA2, TBCA, GRB2, CA5A, PTPN11, POLR1D, ARPC2, REX1BD, WWTR1,
SNRPD2, PITRM1, NUP160, LSM5, SAP130, PPM1G, CCDC86, DPH5, FIP1L1, POP1, ALYREF, CCRL2, TUBA1B, PPP1R35, EIF3J, FERMT1, MPRIP, HNRNPF, CSNK2A1, PIGS, KAT14, WDR73, SLC39A7, TUBD1, PRPF40A,
RRP12, KRTAP9-2, STIP1, UNC119, NELFE, ALG10B, JKAMP, RCL1, BANP, NUP58, FGFR1OP2, EIF4G2, TOP1, TSR3, EIF3H, TBCD, RACGAP1, ZNF335, NDUFAB1, MYH9, RPN1, CABLES1, PPP1R2, PGGT1B, TRAPPC5,
HSP90AB1, GPBP1, ERCC1, COX17, LIAS, SAE1, SUPT5H, RNF20, ZNHIT2, FAM124B, MTX2, BCCIP, GPATCH1, RARS2, DCTN4, LRPPRC, INO80E, CCNT2, MTHFD1, CEP192, UNC45A, TRIM28, ZC3H18, COPZ1, RPS3A,
RPSA, PIK3R2, MRPL30, COA3, DICER1, ELAC2, SNAPC4, TIPRL, GPR61, SKA2, RAB2B, ATP5F1D, DENND4C, KCNK5, UQCRFS1, MATR3, VPS35, SLC25A28, DNAJC11, FLAD1, C9orf78, PSMD11, NOLC1, SDHC, RNASE9,
COX5A, TFDP1, ATXN7L3, LAMTOR5, GGTLC1, DNAJB12, LUC7L3, SDF2, BRCA1, POLQ, KIF20A, RANBP1, IPO11, GET4, FOXD4L4, COA5, METTL5, TSACC, FOXM1, ZNF665, C8orf33, MRPL19, MRPS18B, PDPK1, PROCA1,
SGMS2, PHF5A, MEP1B, TNPO1, HIRA, CXXC1, MRPS10, SPMIP6, KAT5, MPV17L2, HMGB1, DESI1, TRRAP, HSBP1, STT3B, KRT14, MBTD1, SRPRB, MEAF6, HMGCR, MMS19, SNRPE, CYCS, NUFIP1, UBE2D3,
PRAMEF14, RAB43, MTG1, RTTN, PARS2, PPAT, BCS1L, FASN, HOXA11, LIG4, ATP6V1C1, MRPL3, TARS2, NUP42, LCE1A, DOT1L, ATPAF2, GART, KIF22, SMG5, LYZL6, CEP152, RNF19A, RFX5, CXADR,
PNN, PSME3, MIDEAS, SRRD, NUDT16L1, ZNF721, LAMTOR2, CACTIN, HS6ST1, CHD4, GRHL2, CTC1, KIRREL2, SEC13, DDX51, PI4KB, ESS2, ZNHIT1, PDAP1, TSEN15, TLCD1, TRIM74, MCMBP, CALHM2, NUDCD3,
NDUFB2, HMGN2, RNF144B, VPS18, E2F3, CNTN1, ZC3H4, FASTKD5, METTL2B, PRMT5, DNAJC24, CUL3, PEX6, LIN54, MRPL54, TOPBP1, SPRR2B, POLR1A, REXO1, CDC25B, PEX2, DOCK5, NAT10, PDCD5, RPP30,
NARS2, USB1, CLP1, LAMTOR4, SLMAP, EZR, DIAPH1, SEPTIN2, TAF10, EIF3M, FOXD4L1, SCARF2, NUDC, RBM19, SPTSSA, RALBP1, FANCL, C11orf58, FCF1, GML, ECSIT, VEZT, MTRR, FBXO11, ERAL1,
DARS2, UPK1A, MRPL4, BRI3, COQ4, CPAP, HARS2, INTS4, PRPF18, MPZL2, QRICH1, INTS5, SYVN1, EPS8L2, PCDHA1, PFAS, PLK4, MRPL27, EPX, CNIH1, CHAF1A, CHMP1A, NUBP1, SLTM, RPL17-C18orf32,
DRAP1, ANKHD1-EIF4EBP3, NDUFA6, DTD2, POLR1G, MED22, GABPB2, FDPS, HGS, ZNF148, SIRT4, DCTN2, NKTR, SCNM1, DDX54, TIMM22, BAG6, GJB2, CCDC169, NFYA, RAF1, DMAC1, PTP4A1, FARS2, NUBP2,
GBF1, WAPL, SPMAP1, MZF1, HIKESHI, CWF19L2, FUS, YJU2, UPF2, EXOSC4, LRRC2, BRK1, SCO2, TFPT, MRPL45, ZWINT, CAMLG, DNAJC2, NOP53, PDCL3, ALG6, G2E3, WDR26, METAP2, MRPS14,
ZNF26, SPTLC1, MAPK15, PNPO, PAXIP1, PIH1D1, NSL1, NUMB, CHCHD4, GTPBP8, COX4I1, PCDHA8, RSRC2, LRP5, MYO1E, SYF2, UBE2L3, TOE1, MIMS1, ARSA, WARS1, PIGM, SLU7, MYL12B, PLEKHJ1,
STARD4, USP14, MED27, DDX23, RPE, TAF2, MGAT1, YAE1, SGCA, SEC62, RMND1, PCM1, YPEL1, PRRC2A, CSRNP3, PINX1, MRPL46, GMNN, EGFR, PPP1R7, COQ5, PDZK1, MTCH2, RTKN2, CCP110,
KRT19, RAB6C, SPG21, CEP57, CIP2A, ASB3, AMD1, MTERF4, PDE4DIP, VPS26C, HOXD13, ZRANB2, OXCT2, EIF3E, ATAD3A, RAD51B, DCUN1D1, SEMA6B, SUCLG1, L2HGDH, TMX2, STX5, DYNLL1, TWNK, YTHDF2,
TTC4, OSBP, MARK2, H2AC7, NFIC, FRG1, FBXL12, SYNPO2L, ANAPC1, NUDT4, GALR3, METTL3, PLEK2, NBPF11, TRAPPC12, ADAMTSL4, INTS14, MED23, NDUFV1, CLPSL2, VPS53, KRTAP5-11, CDCA2, SYTL1, POLG2,
COG8, LSM6, IGFBPL1, ERG28, RREB1, ESCO2, CCDC47, ERCC4, EIF3F, KCMF1, COX6A1, FAF2, XPO1, URGCP, PSG4, UCHL5, ICE2, PLEKHG2, EXOC2, H2BC21, RSBN1L, PPY, ATAD5, COX7A2, CCSER1,
TMEM242, SPINT1, MRPL9, BRIX1, ZNF622, HAPSTR1, ZFC3H1, PGK2, SPATA31A6, PUM1, CBX4, STOML2, PAF1, GIPR, MPP2, GFM2, IMMT, MRPS22, DPY30, HECTD3, CYP4B1, UBE2Q1, PMF1-BGLAP, NDUFA2, CLCNKA,
TMEM259, TYMS, EPOP, CACNG1, AATF, COL6A1, ABHD16A, CCDC32, TMCO6, ZNF574, DPM3, PIEZO1, ZCRB1, SF3B2, ACTRT3, FMC1-LUC7L2, TSLIG3B, NUDT17, PLA2G1B, SLC25A19, CASR, RBFA, MTA2, PYURF, TRMT13,
EHHADH, PTCD3, CERS1, NSUN4, BICDL2, RFC1, MGA, CEP295, SYT15, KIF20B, CLDN9, ARHGAP42, ZNF541, EMP1, VPS26A, DDI2, SUV39H2, MINDY1, SKP2, ATP1B3, ZFP36, JMJD8, PYCR3, RHOA, TMEM117,
AQR, PET100, TCEA1, ZNG1F, GPC1, STPG3, ST20, COPS5, MMACHC, BORCS8, ZNF207, SRSF4, KMT2B, IRS2, QRSL1, MRPL22, POLR3D, DPM1, DIRAS3, DMTF1, TRUB2, ZNF70, MRPL41, FOXRED1, KLF5,
GNAT1, DRC5, CLK2, SENP2, WDR36, C8orf82, MPHOSPH8, GTF2H4, GPHRA, CRBN, H2BC18, NDUFS3, VTA1, LGALS9B, PRORP, HSPD1, TMEM60, SNAI1, ZW10, PSMF1, PRKRA, NDUFB5, KLHL22, TPBG, GALNT4,
USP10, YRDC, SURF1, FLII, MIPEP, BCL7B, MICALL1, MAD2L2, NSUN5, FITM2, OR11H12, DPH2, SDHD, AAGAB, CAPRIN1, KDM1A, MRPL32, INTS11, RPRD2, TRAF2
